Ciclopirox_LS 180
Homo sapiens, Harmonizome dataset Tahoe Therapeutics Tahoe 100M Perturbation Atlas

Ciclopirox perturbation in LS 180 cell line (Tahoe Therapeutics)

Set type: drug perturbation
Association: gene-drug perturbation associations by differential expression of gene following drug perturbation
Measurement: gene expression by RNA-seq

Increased expression (100):
- TPT1 (tumor protein, translationally-controlled 1)
- FAT1 (FAT atypical cadherin 1)
- ONECUT3 (one cut homeobox 3)
- MYO1E (myosin IE)
- CD55 (CD55 molecule (Cromer blood group))
- NDRG1 (N-myc downstream regulated 1)
- LMO7 (LIM domain 7)
- MACF1 (microtubule actin crosslinking factor 1)
- AREG (amphiregulin)
- B2M (beta-2-microglobulin)
- CEMIP (cell migration inducing hyaluronidase 1)
- ATP1B1 (ATPase Na+/K+ transporting subunit beta 1)
- H1-0 (H1.0 linker histone)
- CEACAM5 (CEA cell adhesion molecule 5)
- ITPRID2 (ITPR interacting domain containing 2)
- SPTBN1 (spectrin beta, non-erythrocytic 1)
- PSD3 (pleckstrin and Sec7 domain containing 3)
- MYH9 (myosin heavy chain 9)
- ALCAM (activated leukocyte cell adhesion molecule)
- ATP2B1 (ATPase plasma membrane Ca2+ transporting 1)
- ANTXR2 (ANTXR cell adhesion molecule 2)
- MUC13 (mucin 13, cell surface associated)
- ASPH (aspartate beta-hydroxylase)
- EPCAM (epithelial cell adhesion molecule)
- FLNB (filamin B)
- PARD3 (par-3 family cell polarity regulator)
- ZC3HAV1 (zinc finger CCCH-type containing, antiviral 1)
- PLS1 (plastin 1)
- PPARG (peroxisome proliferator activated receptor gamma)
- EGFR (epidermal growth factor receptor)
- NEBL (nebulette)
- MYO5B (myosin VB)
- SLC12A2 (solute carrier family 12 member 2)
- ITGA2 (integrin subunit alpha 2)
- MCL1 (MCL1 apoptosis regulator, BCL2 family member)
- ESYT2 (extended synaptotagmin 2)
- PLAUR (plasminogen activator, urokinase receptor)
- EXT1 (exostosin glycosyltransferase 1)
- ZFP36L2 (ZFP36 like 2 zinc finger CCCH-type)
- UBE2H (ubiquitin conjugating enzyme E2 H)
- EEF1A1 (eukaryotic translation elongation factor 1 alpha 1)
- IFIT2 (interferon induced protein with tetratricopeptide repeats 2)
- ABHD2 (abhydrolase domain containing 2, acylglycerol lipase)
- UBC (ubiquitin C)
- PELI1 (pellino E3 ubiquitin protein ligase 1)
- RIGI (RNA sensor RIG-I)
- B4GALT5 (beta-1,4-galactosyltransferase 5)
- CYP3A5 (cytochrome P450 family 3 subfamily A member 5)
- SPTAN1 (spectrin alpha, non-erythrocytic 1)
- VEGFA (vascular endothelial growth factor A)
- PPP3CA (protein phosphatase 3 catalytic subunit alpha)
- RNF217 (ring finger protein 217)
- NFAT5 (nuclear factor of activated T cells 5)
- ABHD17C (abhydrolase domain containing 17C, depalmitoylase)
- GRIN2B (glutamate ionotropic receptor NMDA type subunit 2B)
- EZR (ezrin)
- ARHGAP42 (Rho GTPase activating protein 42)
- RREB1 (ras responsive element binding protein 1)
- KCNK1 (potassium two pore domain channel subfamily K member 1)
- PPP1R15A (protein phosphatase 1 regulatory subunit 15A)
- AKAP13 (A-kinase anchoring protein 13)
- CTNNB1 (catenin beta 1)
- DUSP4 (dual specificity phosphatase 4)
- HSPA8 (heat shock protein family A (Hsp70) member 8)
- TCF7L2 (transcription factor 7 like 2)
- HNRNPA1 (heterogeneous nuclear ribonucleoprotein A1)
- LRCH1 (leucine rich repeats and calponin homology domain containing 1)
- TFF1 (trefoil factor 1)
- BAZ2B (bromodomain adjacent to zinc finger domain 2B)
- BAIAP2L1 (BAR/IMD domain containing adaptor protein 2 like 1)
- SVIL (supervillin)
- B4GALNT3 (beta-1,4-N-acetyl-galactosaminyltransferase 3)
- ISG15 (ISG15 ubiquitin like modifier)
- HNRNPU (heterogeneous nuclear ribonucleoprotein U)
- SEPTIN9 (septin 9)
- USP53 (ubiquitin specific peptidase 53)
- FOXO1 (forkhead box O1)
- KLF5 (KLF transcription factor 5)
- NAB1 (NGFI-A binding protein 1)
- PITPNC1 (phosphatidylinositol transfer protein cytoplasmic 1)
- PGK1 (phosphoglycerate kinase 1)
- TBC1D8 (TBC1 domain family member 8)
- ELF3 (E74 like ETS transcription factor 3)
- KTN1 (kinectin 1)
- IQGAP1 (IQ motif containing GTPase activating protein 1)
- DNAJC1 (DnaJ heat shock protein family (Hsp40) member C1)
- ERC2 (ELKS/RAB6-interacting/CAST family member 2)
- ITGA6 (integrin subunit alpha 6)
- S100A10 (S100 calcium binding protein A10)
- GRB10 (growth factor receptor bound protein 10)
- HIVEP2 (HIVEP zinc finger 2)
- LAMB3 (laminin subunit beta 3)
- PATJ (PATJ crumbs cell polarity complex component)
- DNAJC15 (DnaJ heat shock protein family (Hsp40) member C15)
- RPS7 (ribosomal protein S7)
- RPS6KA5 (ribosomal protein S6 kinase A5)
- GAREM1 (GRB2 associated regulator of MAPK1 subtype 1)
- KLF3 (KLF transcription factor 3)
- RNF145 (ring finger protein 145)
- PTPRR (protein tyrosine phosphatase receptor type R)

Decreased expression (100):
- TMSB10 (thymosin beta 10)
- MUC6 (mucin 6, oligomeric mucus/gel-forming (gene/pseudogene))
- PTMA (prothymosin alpha)
- GAPDH (glyceraldehyde-3-phosphate dehydrogenase)
- RPL35A (ribosomal protein L35a)
- RPLP1 (ribosomal protein lateral stalk subunit P1)
- NPSR1 (neuropeptide S receptor 1)
- HSPD1 (heat shock protein family D (Hsp60) member 1)
- GPHN (gephyrin)
- VCL (vinculin)
- FTH1 (ferritin heavy chain 1)
- HSPA5 (heat shock protein family A (Hsp70) member 5)
- RPL12 (ribosomal protein L12)
- ATP5F1B (ATP synthase F1 subunit beta)
- POTEF (POTE ankyrin domain family member F)
- LOC112694756 (uncharaterized LOC112694756)
- NALF1 (NALCN channel auxiliary factor 1)
- MDM2 (MDM2 proto-oncogene)
- RPL34 (ribosomal protein L34)
- CENPF (centromere protein F)
- HMGB1 (high mobility group box 1)
- SCD (stearoyl-CoA desaturase)
- YBX1 (Y-box binding protein 1)
- MUC5AC (mucin 5AC, oligomeric mucus/gel-forming)
- RPL32 (ribosomal protein L32)
- ARL6IP1 (ARL6 interacting reticulophagy regulator 1)
- INSIG1 (insulin induced gene 1)
- TNFRSF10B (TNF receptor superfamily member 10b)
- EGR1 (early growth response 1)
- TNS4 (tensin 4)
- RPL5 (ribosomal protein L5)
- CBX3 (chromobox 3)
- HMGA1 (high mobility group AT-hook 1)
- SLC7A11 (solute carrier family 7 member 11)
- TAS2R14 (taste 2 receptor member 14)
- RPL36 (ribosomal protein L36)
- HSD17B12 (hydroxysteroid 17-beta dehydrogenase 12)
- RPS6 (ribosomal protein S6)
- PFN1 (profilin 1)
- MGST1 (microsomal glutathione S-transferase 1)
- AGR2 (anterior gradient 2, protein disulphide isomerase family member)
- MUC2 (mucin 2, oligomeric mucus/gel-forming)
- RPLP0 (ribosomal protein lateral stalk subunit P0)
- HSP90AB1 (heat shock protein 90 alpha family class B member 1)
- EIF4A1 (eukaryotic translation initiation factor 4A1)
- MLEC (malectin)
- SERBP1 (SERPINE1 mRNA binding protein 1)
- GSTP1 (glutathione S-transferase pi 1)
- TFF3 (trefoil factor 3)
- PDIA3 (protein disulfide isomerase family A member 3)
- UBA52 (ubiquitin A-52 residue ribosomal protein fusion product 1)
- RPS14 (ribosomal protein S14)
- PHGR1 (proline, histidine and glycine rich 1)
- PNISR (PNN interacting serine and arginine rich protein)
- TUBB (tubulin beta class I)
- MAP4 (microtubule associated protein 4)
- EIF2S2 (eukaryotic translation initiation factor 2 subunit beta)
- RPL10A (ribosomal protein L10a)
- DEK (DEK proto-oncogene)
- TXNRD1 (thioredoxin reductase 1)
- MACC1 (MET transcriptional regulator MACC1)
- ASPM (assembly factor for spindle microtubules)
- S100A14 (S100 calcium binding protein A14)
- RBM25 (RNA binding motif protein 25)
- ANKRD28 (ankyrin repeat domain 28)
- CENPE (centromere protein E)
- SMC4 (structural maintenance of chromosomes 4)
- NFIA (nuclear factor I A)
- TUBA1B (tubulin alpha 1b)
- RPL35 (ribosomal protein L35)
- RRBP1 (ribosome binding protein 1)
- HDAC2 (histone deacetylase 2)
- DLG1 (discs large MAGUK scaffold protein 1)
- LGALS4 (galectin 4)
- TES (testin LIM domain protein)
- GNAS (GNAS complex locus)
- TMEM135 (transmembrane protein 135)
- LSAMP (limbic system associated membrane protein)
- ANKHD1 (ankyrin repeat and KH domain containing 1)
- MATR3 (matrin 3)
- CDPF1 (cysteine rich DPF motif domain containing 1)
- NFE2L2 (NFE2 like bZIP transcription factor 2)
- ITPR2 (inositol 1,4,5-trisphosphate receptor type 2)
- TPX2 (TPX2 microtubule nucleation factor)
- CALM3 (calmodulin 3)
- MLLT3 (MLLT3 super elongation complex subunit)
- CDC42BPA (CDC42 binding protein kinase alpha)
- ACTR2 (actin related protein 2)
- NT5C2 (5'-nucleotidase, cytosolic II)
- PUM2 (pumilio RNA binding family member 2)
- WDR45B (WD repeat domain 45B)
- SRP72 (signal recognition particle 72)
- FAF1 (Fas associated factor 1)
- RPS11 (ribosomal protein S11)
- LYZ (lysozyme)
- PPP1CC (protein phosphatase 1 catalytic subunit gamma)
- MUC5B (mucin 5B, oligomeric mucus/gel-forming)
- DDX17 (DEAD-box helicase 17)
- CAMKMT (calmodulin-lysine N-methyltransferase)
- RPS24 (ribosomal protein S24)
